# Beta-Naphthoflavone-80 mg/kg in CMC-Rat-Liver-5d

Organism: Rattus norvegicus
Source: Enrichr library DrugMatrix
Set type: genes differentially expressed in rat or human cells and tissues after a compound
Resource: https://ntp.niehs.nih.gov/drugmatrix/

Up-regulated or higher (295):
Gls2 Ak2 Cyp1a1 Sds RGD1561181 Cyp7a1 Atp5f1d Tbce Rcl1 Sert1 Psma6 Serp1 Pold4 Tsku Retreg1 Ctla2a Cpt2 Sult2a1 Selenow Clu Micos10 Dusp2 Pah Ttc1 Cox7a2l
Enpp2 Ndfip1 Pabir1 Mrps5 Nploc4 Pccb Hacl1 Btf3 Atp5mc3 Mrpl9 Psma1 UGT1A6 Lyplal1 Ndufb5 Hmg20b Ces1e Lage3 Ctsd Mrps23 Perp Scamp1 Selenof Cyp2e1 Timm23 Acads
Ung Cyp2c6 Ctsl Tm4sf4 Psmd6 Slc25a10 Plaa Agxt2 Cyp8b1 Hmga2 Rps17 Slc38a3 Cmpk1 Etf1 Cnot8 Nr1i2 Mrps33 Abhd2 Hadh Hspa8 Tpp1 Echs1 Tfam Mtx2 Acox1
Galnt11 Dnaja2 Tprg1l Fmo3 Depp1 Ndufs7 Nptxr Igfbp2 Stmp1 Serpina10 Scn4a Dmgdh Cyp1a2 Retsat Apoe Psmb7 Stard7 Rdh16 Nop53 Rps15 Rpsa Ahcy Vdac2 Popdc2 Pbld1
Pck1 Ltap1 Gstt3 Kgd4 Faap24 C1qbp Ctbp1 Ca5a Cyp2a2 Slc27a2 Pfdn5 Snrnp25 Hprt1 Crot Isoc2b Tat Dcxr Nit2 Fbxo9 Slc4a4 Cisd1 Stap2 Ehhadh Kcna2 Commd5
Pacc1 Hikeshi Slc25a3 Lamp1 Ppcs Rab5if Eci3 Rab29 C5l1 Ftcd Acaa1b Myo1b Lcat Tacr1 Mgat3 Creg1 Cpt1a Gnpnat1 Bet1 Gfm1 Cyb5a Timm10 Acadl Dram2 Mmp2
Klf15 Itih4 Ppp4r3a Plpbp Akr1c14 Slc2a2 Ptpn21 Vmp1 Aig1 Gjb1 Ppif Plpp3 Acaa2 Aldh3a2 Mtarc1 Maf1 Jagn1 Eif2s2 Slc6a13 Lamp2 Selenbp1 Prxl2c Prkar2a RGD1564906 Chpt1
Mtch2 Inhbe Tmem14c Emc3 Nob1 Hspe1 Il33 Fmo5 Adi1 Fcgrt LOC679725 Hsd17b12 Rps10 Vps51 Nfe2l2 Ndufb11 Cept1 Dpyd Tmt1a Pkdcc Slc37a4 Cavin3 Selenop Nrbp2 Gne
Chst10 Pecr Uso1 Atp5pb Exosc5 Rad23b Cyp3a23-3a1 Esd Pon1 Exosc4 Arf4 Nupr1 Atp5mc2 Trappc13 Nop9 Hibadh Dnajb9 Herpud1 Ghdc G6pc1 Srsf5 Ibsp Mrps18b Ube2b Rpl10
Smad5 Nudt21 Auh Ldha Churc1 Gdi2 Babam2 Hoga1 Srsf11 Hal Mst1 Napa Cmbl Bpnt1 Hadhb Gdf15 Banf1 Ceacam1 Ciapin1 Gnai3 Decr1 Glyatl2 Tmem256 Tspan12 Akr1d1
Slc38a4 Guk1 Apoa1 Vnn1 Lgals8 Hsd3b7 Eef1b2 Ephx2 Pfkfb1 Apoo Gys2 Grpel1 Rps8 Pgrmc1 Acp2 Rpl10a Tmem176a Nqo1 Gemin6 Pex14 Npm1 Atp6v1c1 F5 Mrpl15 Acadvl
Sars1 Tmem126a Dstn Abhd14b Mat1a Glod5 Nlrp6 Copa Sephs2 Psmd3 Polg2 Hsd17b2 Usp5 Phb2 Pon2 Orm1 Atp5f1c Pnpla2 C1s Fbp1

Down-regulated or lower (305):
Aadac, Abcb11, Abcc6, Abhd17c, Acadm, Acly, Acsl1, Acsl3, Acsl4, Acss2, Acta2, Acy1, Adh1c, Adipor2, Adra2b, Aifm1, Akap17a, Akr1a1, Akr7a3, Alad, Alb, Aldh6a1, Ankrd13c, Anpep, Apcs,
Apoa2, Apoa5, Apoc1, Arhgef19, Arl8b, Atf3, Atosa, Atp5f1a, Atp5mc1, Atp6ap2, Avpr1a, Azgp1, Bckdhb, Bkgd, Bmal1, Btg2, Bzw1, C13h1orf115, C17h6orf62-ps1, C1qa, C3, C4bpb, C9, Ca3, Calm2,
Canx, Carhsp1, Ccl6, Cd14, Cd302, Cdc42, Cdc50a, Cdh1, Cdh17, Cdo1, Cdv3l1, Ces1c, CES5, Cfi, Cideb, Cisd3, Clk4, Clpx, Comt, Cops9, Copz1, Cox7b, Cp, Cpb2, Cpn1,
Crem, Crym, Csad, Csrp1, Cth, Ctsc, Cxcl9, Cyp2c11, Cyp2c22, Cyp2f4, Cyp3a18, Cyp3a9, Cyp4f6, Cyp51, Dab2ip, Ddc, Dgat2, Dhtkd1, Diaph1, Dio1, Dlc1, Dnajc3, Dnase1l3, Uox, Dnpep,
Dpagt1, Dpys, Dynlt3, Ebp, Echdc1, Egfr, Eif5, Enc1, Enpp3, Ephx1, Erp29, Ethe1, F10, Fabp1, Fabp7, Fads1, Fahd2a, Fasn, Fcna, Fdft1, Fetub, Fmo1, Gamt, Gars1, Gbe1,
Gc, Gck, Gckr, Gclm, Gda, Gk, Glul, Gnb1, Grhpr, Gsta2, Gstm1, Gsta3, Hao2, Havcr1, Helz2, Hmgn1, Hnrnpm, Hp, Hrg, HSD3B, Hspa5, Idi1, Inmt, Insig2, Ip6k1, Irf2bpl,
Isca2, Itih3, Jchain, Kank1, Khk, Klf6, Pnp, Kynu, Lipc, Litaf, Lman1, LOC100125365, LOC120101643, LOC302085, LOC685548, Lyve1, Maob, Map2k5, Masp1, Mbl1, Mdh2, Mgat4b, Mgst1, Mif, Mpst,
Msmo1, Mtarc2, Mvd, Mxd4, Ndufa3, Nedd8, Net1, Nfib, Nherf1, Nme2, Notch2, Nr1h4, Nrep, Nsdhl, Osbpl9, Osgin1, Otc, Papss2, Park7, Parp16, Pdlim1, Pemt, Pgam1, Pgk1, Phlda3,
Pitpnb, Pmvk, Pnrc1, Ppa1, Ppdpf, Ppp1r3c, Prdx1, Prdx4, Prelid1, Prkd3, Prodh2, Prph, Psma2, Pts, Pttg1ip, Pxmp2, Pxmp4, Rab11a, Ran, Rarres2, Rbis, Rbpms2, Rfc1, RGD1565157, Rida,
Rnase4, Rnf10, Rpl32, Rpl39, Rpl6, Rps11, Rps6, Sc5d, Sdc2, Sdf2l1, Secisbp2l, Serpina3c, Serpina3m, Serpina3n, Serping1, Shfl, Shmt2, Slc16a1, Slc22a18, Slc22a7, Slc34a2, Slc39a4, Slc39a8, Slco2b1, Smpd1,
Sod1, Sorbs1, Sparc, Spcs3, Spp2, Sptbn1, Srd5a1, St3gal6, Stac3, Stk10, Stmn1, Stt3b, Sub1, Sult1a1, SULT1C1, Sult1e1, Sumo3, Taldo1, Tars1, Tcea3, Tent2, Tgm2, Tgoln2, Tle5, Tmbim6,
Tmed7, Tmed9, Tmem150a, Tmem205, Tmem50a, Tmem97, Tpt1, Tram1, Tsc22d1, Tst, Ttc13, Tubb4b, Txn1, Ube2l6, Ubl3, Ugdh, Ugp2, Upb1, Urah, Use1, Vegfa, Vkorc1, Vtn, Wbp1l, Wfdc2,
Xpo7, Zdhhc16, Zfp36l1, Znrf1
